# CPC013 HCC515 6H-btb06091sc-10.0

Organism: Homo sapiens
Source: Enrichr library LINCS L1000 Chem Pert
Set type: genes differentially expressed after treatment with a drug or compound
Resource: https://clue.io/

Up-regulated or higher (38):
- RPL18 (ribosomal protein L18)
- CA14 (carbonic anhydrase 14)
- HSPH1 (heat shock protein family H (Hsp110) member 1)
- SYNGR3 (synaptogyrin 3)
- TCF12 (transcription factor 12)
- ZNF586 (zinc finger protein 586)
- RC3H2 (ring finger and CCCH-type domains 2)
- ALDOB (aldolase, fructose-bisphosphate B)
- PBX1 (PBX homeobox 1)
- DDX19A (DEAD-box helicase 19A)
- AKAP8L (A-kinase anchoring protein 8 like)
- GAA (alpha glucosidase)
- HSP90B1 (heat shock protein 90 beta family member 1)
- HERC6 (HECT and RLD domain containing E3 ubiquitin protein ligase family member 6)
- NREP (neuronal regeneration related protein)
- PCLAF (PCNA clamp associated factor)
- IGHM (immunoglobulin heavy constant mu)
- BCAR3 (BCAR3 adaptor protein, NSP family member)
- DICER1 (dicer 1, ribonuclease III)
- CENPC (centromere protein C)
- ZZEF1 (zinc finger ZZ-type and EF-hand domain containing 1)
- KLHL21 (kelch like family member 21)
- RITA1 (RBPJ interacting and tubulin associated 1)
- TERF2IP (TERF2 interacting protein)
- BSPRY (B-box and SPRY domain containing)
- ARL4C (ARF like GTPase 4C)
- ALDH1A3 (aldehyde dehydrogenase 1 family member A3)
- APEH (acylaminoacyl-peptide hydrolase)
- CNNM3 (cyclin and CBS domain divalent metal cation transport mediator 3)
- MELK (maternal embryonic leucine zipper kinase)
- PKLR (pyruvate kinase L/R)
- PTK2B (protein tyrosine kinase 2 beta)
- CHD7 (chromodomain helicase DNA binding protein 7)
- PHGDH (phosphoglycerate dehydrogenase)
- FNBP1 (formin binding protein 1)
- AMZ2 (archaelysin family metallopeptidase 2)
- ERG (ETS transcription factor ERG)
- CD4 (CD4 molecule)

Down-regulated or lower (45):
- ADAM17 (ADAM metallopeptidase domain 17)
- ADCY9 (adenylate cyclase 9)
- ADM (adrenomedullin)
- AKAP9 (A-kinase anchoring protein 9)
- AKIRIN2-AS1
- AKR1A1 (aldo-keto reductase family 1 member A1)
- APMAP (adipocyte plasma membrane associated protein)
- ATP6V0E1 (ATPase H+ transporting V0 subunit e1)
- ATRX (ATRX chromatin remodeler)
- AXIN1 (axin 1)
- BHMT2 (betaine--homocysteine S-methyltransferase 2)
- CCT8L2 (chaperonin containing TCP1 subunit 8 like 2)
- CDC14B (cell division cycle 14B)
- CDKN2D (cyclin dependent kinase inhibitor 2D)
- CLEC11A (C-type lectin domain containing 11A)
- CRB1 (crumbs cell polarity complex component 1)
- CTRB2 (chymotrypsinogen B2)
- DIO1 (iodothyronine deiodinase 1)
- DLEC1 (DLEC1 cilia and flagella associated protein)
- EMC7 (ER membrane protein complex subunit 7)
- ENPP1 (ectonucleotide pyrophosphatase/phosphodiesterase 1)
- EXTL1 (exostosin like glycosyltransferase 1)
- FEZ2 (fasciculation and elongation protein zeta 2)
- GFAP (glial fibrillary acidic protein)
- GPRASP3 (G protein-coupled receptor associated sorting protein family member 3)
- GUSBP11 (GUSB pseudogene 11)
- HLA-DMA (major histocompatibility complex, class II, DM alpha)
- HLA-DRA (major histocompatibility complex, class II, DR alpha)
- HSPA1A (heat shock protein family A (Hsp70) member 1A)
- IDH2 (isocitrate dehydrogenase (NADP(+)) 2)
- IMPDH1 (inosine monophosphate dehydrogenase 1)
- LINC01565 (long independently transcribed non-coding RNA 1565)
- LMF2 (lipase maturation factor 2)
- MVB12B (multivesicular body subunit 12B)
- NDUFAF4 (NADH:ubiquinone oxidoreductase complex assembly factor 4)
- NR4A3 (nuclear receptor subfamily 4 group A member 3)
- OTUD4 (OTU deubiquitinase 4)
- PCM1 (pericentriolar material 1)
- PDIA5 (protein disulfide isomerase family A member 5)
- PDLIM4 (PDZ and LIM domain 4)
- PHKB (phosphorylase kinase regulatory subunit beta)
- RBM17 (RNA binding motif protein 17)
- TMEM230 (transmembrane protein 230)
- TMEM8B (transmembrane protein 8B)
- ZSCAN18 (zinc finger and SCAN domain containing 18)
